Organism: Homo sapiens
Source: Harmonizome dataset LINCS L1000 CMAP Signatures of Differentially Expressed Genes for Small Molecules
Set type: small molecule perturbation
Association: gene-small molecule associations by differential expression of gene following small molecule perturbation
Measurement: gene expression by L1000 assay

Increased expression (70):
- FOXO4 (forkhead box O4)
- CPD (carboxypeptidase D)
- CHRDL1 (chordin like 1)
- FOXG1 (forkhead box G1)
- MT1E (metallothionein 1E)
- BST2 (bone marrow stromal cell antigen 2)
- MT2A (metallothionein 2A)
- MVP (major vault protein)
- CHPT1 (choline phosphotransferase 1)
- PHYH (phytanoyl-CoA 2-hydroxylase)
- COL9A3 (collagen type IX alpha 3 chain)
- JCHAIN (joining chain of multimeric IgA and IgM)
- CORO1A (coronin 1A)
- CPS1 (carbamoyl-phosphate synthase 1)
- SERPINA3 (serpin family A member 3)
- EIF5A (eukaryotic translation initiation factor 5A)
- HSPA14 (heat shock protein family A (Hsp70) member 14)
- ID1 (inhibitor of DNA binding 1)
- TCIM (transcriptional and immune response regulator)
- SFN (stratifin)
- SST (somatostatin)
- PFKP (phosphofructokinase, platelet)
- TMSB15A (thymosin beta 15A)
- S100P (S100 calcium binding protein P)
- PRSS8 (serine protease 8)
- FCGBP (Fc gamma binding protein)
- RABAC1 (Rab acceptor 1)
- CP (ceruloplasmin)
- MT1X (metallothionein 1X)
- PAM (peptidylglycine alpha-amidating monooxygenase)
- SLC16A3 (solute carrier family 16 member 3)
- FKBP1B (FKBP prolyl isomerase 1B)
- UCP2 (uncoupling protein 2)
- RNF167 (ring finger protein 167)
- PRKCA (protein kinase C alpha)
- SCML1 (Scm polycomb group protein like 1)
- TUBA1A (tubulin alpha 1a)
- MINDY1 (MINDY lysine 48 deubiquitinase 1)
- CRLF1 (cytokine receptor like factor 1)
- CARMIL1 (capping protein regulator and myosin 1 linker 1)
- MTMR11 (myotubularin related protein 11)
- JPT1 (Jupiter microtubule associated homolog 1)
- MT1F (metallothionein 1F)
- EDNRA (endothelin receptor type A)
- TUBA4A (tubulin alpha 4a)
- F3 (coagulation factor III, tissue factor)
- GLRX (glutaredoxin)
- GPX3 (glutathione peroxidase 3)
- MT1G (metallothionein 1G)
- JMJD6 (jumonji domain containing 6, arginine demethylase and lysine hydroxylase)
- TFPI (tissue factor pathway inhibitor)
- ADH1B (alcohol dehydrogenase 1B (class I), beta polypeptide)
- IMPA2 (inositol monophosphatase 2)
- 1060P11.3
- MT1M (metallothionein 1M)
- MT1H (metallothionein 1H)
- MXRA7 (matrix remodeling associated 7)
- CDKN1C (cyclin dependent kinase inhibitor 1C)
- MSX1 (msh homeobox 1)
- PEG10 (paternally expressed 10)
- ZDHHC6 (zDHHC palmitoyltransferase 6)
- LGALS3BP (galectin 3 binding protein)
- AKAP12 (A-kinase anchoring protein 12)
- ITGB1 (integrin subunit beta 1)
- DNAJC12 (DnaJ heat shock protein family (Hsp40) member C12)
- STXBP1 (syntaxin binding protein 1)
- ITM2A (integral membrane protein 2A)
- PLAT (plasminogen activator, tissue type)
- SAT1 (spermidine/spermine N1-acetyltransferase 1)
- UBR7 (ubiquitin protein ligase E3 component n-recognin 7)

Decreased expression (29):
ABLIM1 AEBP1 ATF5 AUTS2 BGN BPTF C5AR1 CADM1 CCL18 DENND2D EREG FAM20B GATAD1 GPNMB GTPBP8 HMGCS2 INPP4B KEAP1 LOXL1 NPL PDLIM5 PECAM1 PLCB4 PTGIS SPAG7
SULF1 THBS1 VCAN ZBTB20

Gene list: BRD-K11558771_-666_MCF7_6.0_h_10.0_um
